# GSE142210 2 V 8 PANOBINOSTAT HUMAN (part 1 of 2)

Organism: Homo sapiens
Source: Enrichr library RummaGEO DrugPerturbations 2025
Set type: genes differentially expressed after treatment with a drug or compound
Resource: https://rummageo.com/

Up-regulated or higher (1689):
TUBB4A, CERK, RAB11FIP4, UBC, CACNB1, ADGRG2, CTSK, SNAPC2, HRAS, PITHD1, INPPL1, AGAP3, DLGAP3, RPL28, RAB3IL1, MAD1L1, NAV1, KCNH2, RNF40, WSCD1, TP53I11, CDK14, SNRNP200, PCM1, ZNF142,
RRP1B, ABCG1, TULP3, KLHL11, IGSF8, SACS, CALM1, TNKS, LTB4R2, CLUH, PPY, HTATSF1, NOL6, CNOT3, CCDC112, APBA1, SESTD1, CDC42BPA, AHNAK2, MARCHF8, CXXC1, ZYX, S1PR3, SLBP, B4GALNT3,
IL17RD, CD7, TLE3, GTF2F1, FAM117A, INPP4A, RANBP9, CSNK2A2, TAF6, GATA2, SCN5A, PRRC2B, KDM3B, DROSHA, NOP56, CYFIP1, DNAJC3, KLF12, MAPRE2, STARD8, INKA2, TESK1, DCTN1, DLG5, PTGES2,
EFNB1, SLC4A11, UNC5B, ZNRF3, EPS15L1, STIM1, MFHAS1, SCYL2, HSPA1B, HECTD4, KDM5A, PPM1E, CCSER2, SOCS3, CSGALNACT2, MCTP2, AP2B1, AREG, TEPSIN, NCOA3, FMNL2, EIF2AK3, PSMC3IP, ACACB, DDX54,
EPAS1, EIF4G2, GNA12, CDK6, HAPSTR1, PRX, NUFIP2, PITPNC1, PHRF1, HSPA1A, RNF41, RPS6KA2, HELZ2, NUP188, MAPKBP1, MIIP, GATAD2B, MAMLD1, CACNB3, PPP1R13B, MED13, HUNK, DLGAP4, RERE, SUGT1,
MAPK7, ABHD2, DOK4, PRR5, RALGAPA1, PELI1, NHERF1, IP6K1, ZBTB42, TGFBI, IGF1R, KMT2A, PLAGL2, SPRING1, LOC102724428, EML6, TBC1D2B, RCOR1, NACC2, CALR, TMEM151B, RTL5, MAP3K11, NUP98, LMTK1,
GPR155, KIF1B, PTCH1, DNPEP, EIF5, FBXO45, SPRY4, HSPH1, SOS1, GOLT1A, CAVIN4, COL6A1, ZSWIM5, ZFP41, TEAD3, DNM2, HNRNPM, KCNH8, AFDN, FOXN3, GAS2L1, PEA15, SUN1, ATAD3B, SS18L1,
RNF123, CLSTN1, DOCK4, ZNF445, TMEM184B, BMP6, TMEM201, CACNA1G, BRD2, USP20, PACS1, KLF4, ZNF621, GAS2L3, FBRS, CSK, KPNB1, CHORDC1, PBX1, EPB41L5, RMND5A, PDLIM7, TBC1D24, EEF1A2, TSPAN9,
ATXN7L3, RAB11FIP5, GLIS2, RALGAPB, TJP1, NCOA6, ILRUN, HSP90B1, RAB43, CAVIN3, SPIRE1, FBXL18, MAN1A1, EIF1, CDC6, RHOG, PPP1R16B, AGO2, SLC23A1, CHRM4, SSBP3, JAG2, OSBPL10, GPR153, UPF1,
KDM3A, MAP1LC3B2, RTN3, SIK2, STK24, POGZ, NCOA1, PPP6R3, AUTS2, ATP1B2, PDPR, SFMBT2, UBR3, CCNB1IP1, MCM3AP, PPARA, SLIT2, SLC35E4, GATA4, E2F7, CDT1, HINFP, SIMC1, NDOR1, TET3,
PHAF1, IL18BP, TBC1D13, ADCY6, MICALL2, NNAT, AMMECR1L, USP22, ATRN, FLII, HBEGF, TBX21, GPATCH8, GOLGA6L9, OSBPL2, TANC2, CDK18, ATP1A3, DNAJB6, DOCK9, UNC5A, TFDP2, SMTNL2, ADCY1, HAUS6,
SORBS1, CLDN15, CAMSAP3, FGFR1, MAP2K1, KLHL36, MCC, PID1, PKN2, SUFU, DYM, GATAD2A, CEP170B, UBE2O, PLXNB3, CELF1, GAS7, TBC1D4, ARL13B, GTPBP3, ADGRL1, NCK2, ATF7, FAM167A, OXR1,
SHANK3, NDE1, COL5A2, DGKZ, ZBTB34, TNFRSF25, LONRF2, SAP130, GKAP1, ADGRA2, C1orf21, PKD1, CRY2, ZFAND3, DDIT4, SOX13, PCDH1, DVL2, CENPU, UBXN7, BEND7, ING1, JAK1, ZNF519, PITPNM1,
PTGFRN, SYNE3, DGKD, ADAM12, SLC39A14, EEIG1, SMARCC2, FKBP4, CIART, ETV4, GAN, NGEF, SLC25A10, FOXP4, GFRA2, ARHGAP23, RILPL1, GAB2, SRGAP2B, EPB41, NF2, FXR2, ABAT, LONP1, PRKCA,
RPSA2, RASA4B, ARHGEF12, USP38, SCAF4, AP3B2, ZIK1, EEF2K, ITPR3, UBE3A, HBA1, USP2, ANKZF1, CIRBP, KANSL2, KIAA1549, PDIA4, KCNH3, GTF2E2, NCKAP5L, TNK2, UVRAG, LRRC75A, SH3PXD2A, SEL1L,
GSPT1, SEC24B, CAMKK1, CSRNP2, UBN2, TNPO3, PPP1R15A, ITPR1, LRRC8B, CLN8, USP47, SLC8B1, FAM53C, TMEM81, TMOD2, ZNF488, POLR2A, CRMP1, RNF182, STIMATE, RAD54L2, PIEZO1, SHROOM2, AHCTF1, PHETA1,
PELI3, COASY, GNA11, MFSD12, HYOU1, SLC38A12, ZCCHC24, ARHGAP32, GNAS, MAP2K3, PARP6, CHAMP1, MLXIP, FAM53B, HS6ST1, SEPTIN5, ZRANB1, BAHD1, MADD, STAT3, FYN, CEP95, KAZN, HIP1R, CRYGS,
MED15, WNK1, PDIA3, CDH22, EIF4A3, HMGCR, SLC6A4, FBXL7, STXBP1, LRPPRC, CDKL5, STAU1, TGFB1, LHX2, EN2, KATNB1, ARC, MAP3K3, MAML1, ZFP28, ZBTB7C, GPBP1L1, RABGGTB, STK39, POLA1,
TNNC1, ATXN2L, CPSF6, RBM38, B3GALT5, EPHB6, SMOX, UBQLN4, UNC13D, MED25, POLE, SMTN, OSBPL5, NID1, DDX55, TSPAN33, SLC45A4, USP1, DIP2B, ZKSCAN1, MED13L, OSBP2, EPN1, TCF19, PHF21B,
PIAS3, EEF2, ANKRD50, SLC25A42, DHX37, KIF3C, SAMD4B, CACHD1, CYTH2, PER2, CADPS2, SIDT2, PRKX, TUFT1, HECA, DHX29, UBASH3B, MVD, MYO9A, HIRA, CUX1, TMCC3, GNAZ, FRAT2, MEF2D,
TATDN2, CDK2AP2, ATAD2, DZIP1, AATF, CLASP2, STX5, PEAK1, ZBED6, MICAL2, ZNF770, TOX2, ARHGEF11, TRAPPC10, ATG9A, SLC4A2, PLCL1, AHNAK, ITPRIP, AACS, KLHL25, UAP1L1, RTN4R, PABPC1, PTPRF,
CDK2AP1, SF1, KIAA1671, DOK5, PRKDC, MYCBP2, ZNF324, RMC1, YEATS2, TBC1D16, SKI, IGHMBP2, SPATA13, FUBP3, SART1, MYO1E, PLCB3, SLC6A9, RPS6KA5, BCORL1, REPS2, TRIM26, CDR2L, IRX2, SPTAN1,
LYAR, PTPN13, NT5DC2, RET, ULK1, PER3, NOSIP, ZNF629, CDYL, PSAT1, FLNA, SEC16A, SLC25A25, USP9X, CORO2A, POLR3K, MYRF, SLC7A2, CRAMP1, ZPR1, SOX11, ZNF778, NEURL1B, MBOAT7, GRK2,
SDK1, HECTD3, EPS8L2, MAN1C1, ZNF850, UBAP2, ITGA3, PML, ZNF213, TOR1AIP2, RHBDL3, GGA2, BAG1, PPP2R5D, GRAMD4, SLCO3A1, RRAGC, PDPK1, ANKRD13A, PYGB, TEAD1, MBD1, TRIM11, PPM1L, CREB3L2,
PBX4, ARID3B, DPYSL4, MTMR9, MAPK8IP1, IGF2R, COL6A3, SASH1, SYVN1, PPM1B, TOM1L2, PITPNM3, GSE1, MAP4K4, CPTP, SMG1, UNC5C, MED22, YY1AP1, IMPDH1, MTRF1L, ZNF275, SBNO1, HSD17B4, ASB6,
ETV3, PIK3C2B, TENT4A, SYPL2, FOXJ3, KAT7, NUMBL, MMP15, MTA1, TAB3, SH2D3C, SMCR8, STX1A, RNF169, RBM33, MAP2K6, PTPN11, SNX8, ETS2, SEMA6C, TIAM1, KIAA1191, ZNF664, RNF6, PCBP2,
ZKSCAN5, SEC14L1, DOP1B, AFAP1L1, AFF4, PNPLA2, DYNC1H1, TRIM36, ATF4, KLC3, WHRN, TRIM25, GCC1, RRP9, MRNIP, AKT1, ABLIM1, FBXO25, EZH2, ITSN1, NOTCH1, TNIP2, EHD1, REXO4, KIF21B,
KCNN3, DISP1, TMEM132B, C2CD2L, CGNL1, RNF144A, HDAC11, CSNK1A1, SP6, BRD1, BAIAP3, SETX, NFATC1, GNB1, PLEKHA8, CLMN, URB1, USP36, PIP4K2B, TMEM185A, IFFO1, STEAP3, RNF168, INF2, NHSL3,
SMG7, PROSER1, C6orf62, SPTBN1, GRINA, MTHFD1L, TBC1D10B, UPF3B, SMURF1, PRR14, SLC26A6, NLGN2, NEO1, ZNF701, MMP2, NFE2L1, DNAJA4, SH2B1, KSR1, SRSF3, CRAT, PLCD3, BRD3OS, RAB3GAP1, PITRM1,
ARL6IP1, DTX1, STOX2, CABP7, CHD3, KRT16, RAPGEF1, LRBA, ZMYM5, UPF3A, DGCR8, OTUD7A, MAP3K9, SSRP1, PIK3R1, VAV2, DGKQ, SUSD6, NRCAM, DLL4, DNHD1, TEDC2, MED12, ADAP1, VSIG2,
TNFRSF10B, HYI, LRIG1, ZNF687, CCNYL1, SFPQ, TUBGCP4, PLEKHH2, CIZ1, MAP1S, NHERF2, BCL2L11, ZFP36, HSPA12A, PLCG2, SH2B3, OTUD3, ATP13A2, RAD9A, CCDC134, FOXO6, NKX3-1, TENT4B, CDKN1C, EFR3B,
SFRP1, ZNF286A, EPHB3, NEMP1, RNF19B, GPRIN1, CNNM4, CCDC93, BAIAP2, SEMA4D, IRF7, NKD1, RHOBTB2, HSPA6, MYH10, PDZD8, CYFIP2, DBNDD1, STC1, CCDC6, PPP1R9B, MSRA, MECP2, RCOR2, TCF7L1,
AZIN1, UBR5, MYBL2, SYNM, VASH2, TBC1D17, PMEPA1, MTHFD2, SHF, FOXO3B, SMIM29, PKN1, RNF4, SBF1, IL2RB, ANKRD52, PTPN1, ZNF581, ADNP2, KIF13B, TNFRSF19, KLF13, PDK4, SF3A1, TACC1,
RABGAP1, KIAA0513, ASNS, WFS1, NOP9, DUSP7, SLC2A3, GABRE, INAFM2, OTUD7B, CTNS, RBM14-RBM4, TAF3, FKBP5, CDK5R1, RIPOR1, TOP1MT, TARS3, YTHDF1, ZNF23, DIS3, TSC22D3, CHSY1, WDR26, MAPKAPK2,
ESS2, TPRN, DIP2C, KDM2B, ANKS6, EDC4, FOXM1, TRRAP, SPATA2, SEMA3F, DCAF12, FNBP1, VWA5B2, MEX3C, HDLBP, DNAJB1, RNF10, DYNLL2, EIF3J, C1orf226, SMG6, CDK16, ESRRA, OSBP, FHIP1A,
LCA5, PHF20, PPARD, TPPP, SPSB4, HSP90AB1, HSP90AA1, WWC3, GTPBP1, GCLC, SLC7A1, DNAAF3, ASS1, DCAF10, CRYBG3, PELI2, OSBPL6, PGBD5, TTC21B, TBCD, WWC1, SEMA6A, SAFB2, SLC6A8, LETM1,
AZIN2, HS6ST3, SH3BP5, KLF16, HELZ, SLK, NT5DC3, JAM3, NXF1, ANKRD40, SPATS2L, ZNF510, GSK3B, CEP97, FGFR3, CORO2B, ARK2C, SUPT6H, ZFPM1, TTYH2, SOCS4, STX16, MAPK1, BRD3, ZNF250,
UCK1, GRAMD1A, STAC2, DDIT3, NBPF12, IPO7, DMPK, MAPT, SH3BP1, MXD4, GRHL1, ZFTA, SRGAP2, POLGARF, ATN1, ATAD3A, ATXN2, NR6A1, MRTFA, SLC9A1, ADGRG1, COLEC11, NCBP3, RAPGEF2, LASP1,
CASP2, SNN, DZANK1, NDEL1, MAFK, KIAA1958, UNC119, GDPD5, HSPD1, METRNL, GTF3C4, IGF2, CNNM3, PPP6R1, NPTXR, NCS1, NT5C3A, SESN2, TBC1D30, NBPF10, PPM1F, ZNF398, DTX4, WIPF2, NDRG1,
FAM168A, POU3F1, ANKRD42, ZNF740, C20orf96, NBAS, MAFA, SENP5, CAMKV, RNF122, CDK19, PDK3, YKT6, ARIH2, JAKMIP1, DOCK11, CCDC85C, ICE1, USP28, ENTR1, CTNNA1, PPARGC1B, AFF2, PDZRN3, LIN37,
MRPS2, MMS22L, NECTIN1, EZR, MARK4, AP3D1, PRDM6, CAMK4, SURF2, CRTAC1, CASC3, RBAK-RBAKDN, SLC22A23, GFPT1, CFAP184, CKAP5, PPFIA1, GAPVD1, ACLY, ABLIM2, ATOSA, ATP6V0A1, CEP164, NFIX, RALGPS1,
ENO2, TIMP2, DVL3, SORBS3, RALGDS, PPP1R26, BCL2, PPP1R12C, FOXJ2, FOXK2, STK35, TAMALIN, FAM120A, QSER1, ZNF45, TONSL, LAMA5, SEPHS2, SRMS, VEGFA, RFX2, CHST2, EPB41L4B, SIN3B, RHPN2,
KCNG1, SLCO4A1, ELMO2, SCRIB, AXIN1, NPHP4, HNRNPUL2, CNNM2, E4F1, RALGAPA2, PDE2A, PACSIN2, NCLN, PRPF8, PODXL, UBR4, TAF15, ARHGAP17, CHCHD7, PLEKHO2, CRY1, SLC30A3, TPP2, PLEKHH3, VDAC2,
UBALD1, TASOR2, ATOSB, GDI1, DRD2, SRGAP2C, CEBPA, PPP2R5B, IRF8, MYOF, MARCKSL1, ERN1, KLHL26, ALKBH5, ATP2A2, HERPUD1, MYO10, NSD3, NUDT4, YPEL2, KLF11, CASTOR2, AHCYL2, RASSF1, PLCG1,
AFAP1, ATXN7, ARHGAP33, WDR47, ZNF707, REPS1, TTBK2, ZC3H3, SMYD4, LMO2, BCR, GLCCI1, JPT2, ACACA, NUP43, HOOK2, SYT1, ITPKA, SH3PXD2B, DDX46, KIAA1549L, TSPYL2, PELP1, P4HB, EPOP,
MPRIP, BRMS1L, ECPAS, ASIC3, CHD7, KIZ, SLC38A3, ERFE, KAT6A, MIB2, TEAD4, ZFP36L2, CDON, HSPA5, GMPS, CASK, BOP1, PDXK, SPECC1, PIK3R2, TCHP, HNRNPAB, ARID5A, CPSF1, E2F1,
KIDINS220, KDM4A, HDGFL2, CDIP1, GPSM1, ZC3HAV1, NOS1AP, ARHGEF4, NFATC3, PGBD1, ZNF28, RNF24, ZNF598, TMCC2, CBX4, CAMK1D, PSD2, IFFO2, FZD8, GPR107, RC3H2, SNTB2, FHIP1B, RASSF3, FOXK1,
EIF3A, TRAF7, SNX30, SNRNP48, MICALL1, KLHL29, UNKL, RTL10, CBL, AKAP13, AMPD2, DAB2IP, TENM3, CLCN2, SLC1A5, ZNF473, MAST3, LRCH4, GNPDA1, RASSF2, JMY, STRBP, RAB3A, SH3D19, KBTBD11,
NOL4L, TEX261, SPSB1, MOB2, DIAPH1, BTN2A1, PSME4, WASF2, CBFA2T2, KCTD2, TRIM28, PPP2R2C, ITPR2, SH3BGRL2, IFT172, COX6B2, MEGF9, STK4, PTPRM, ARVCF, FANCG, CARMIL2, LMNB2, BLTP3B, PPP1R12B,
HIC2, PPP1CC, RPUSD1, GDF11, EIF3B, POLR3E, KMT5A, NFYA, PLEKHG5, CAMSAP1, SOX7, LMTK2, RIMKLA, PI4K2A, HMCN1, RBSN, BRD4, TBC1D14, CCDC86, VLDLR, ARHGEF26, RBM10, GRB10, SPPL3, CSNK1G1,
FOXO4, GGNBP2, STAC, NOPCHAP1, NEFH, SRF, PUM1, RIC8B, STARD9, MBD4, CDC42BPB, ULBP1, VDR, TAF4, DNMT3B, POLM, TGFA, R3HDM1, TADA2B, NSD2, GRPEL1, CLASP1, SLC25A38, DVL1, CDKN2AIP,
PRKD2, TMOD1, SPNS2, TTLL11, ARRB1, MKRN1, GPT2, TLN1, ZC3H8, CLEC16A, PACSIN3, ZNF106, PRKCE, FOXO3, RAB15, CAMKK2, COL16A1, LZTS1, POLR1E, LRRC15, SRD5A1, TSPAN12, SLC1A3, SNPH, ACOD1,
SEPTIN3, MED26, PIM2, FZD5, RPRD1A, FBXW7, INTS15, KLHL15, CYRIA, WNT7B, NCAPG2, KDM7A, TMC6, NCALD, FBXW11, SIK3, ZFR, AKAP8L, TRIB3, KPNA4, SNX27, TOP3A, MXI1, KCTD5, MAP3K12,
ING3, IFRD1, ABCD1, SH2B2, THAP4, ERC1, NR2C2, SLC41A1, CDC42EP4, SYT7, PPDPF, DSPP, IRF2BP1, SNX15, APBB1, RGPD1, RRP12, DUSP8, SERINC5, WAPL, MTMR3, HDGF, PPP1R14C, BLOC1S3, THRB,
TMEM169, SLC25A36, RFNG, FBXO31, DYNC1I1, KIF1C, TRIM35, FARP2, PER1, SHISAL1, TCP1, DMBX1, HERC2, DIRAS1, RND1, RPS6KA4, TRIM62, PKNOX2, NXPH4, ZNF385A, CABLES2, ZNF496, MEF2A, MGRN1, HDAC4,
PCBP3, BET1L, PIP5K1C, CERS1, KHDRBS3, PDXP, BACH2, ZNF592, SH3BP5L, DNAJC6, MXD1, CRTC3, DOCK6, MED29, SNX29, ZBED4, ACSL1, ORC6, AP3M2, ISL2, CASKIN2, ONECUT2, TOP1, FXR1, TIMM44,
TOLLIP, SUPT5H, CAPN5, GRK5, FBRSL1, BRI3BP, ARHGAP27, TXNL4B, KDM2A, PKP4, FARP1, CEP131, ATP11A, ETV5, CDC42EP1, SESN3, EPB41L1, ZBTB43, CANX, EAF1, GCN1, PSD3, TCAF1, RHOU, LMCD1,
UBN1, TXLNA, PLEKHM1, LHX6, ATXN1L, CORO1A, CHAF1A, WASF1, GIT2, GJB2, NOLC1, HES2, TUBB2B, JAG1, STX6, COL1A1, PLXNA3, COL2A1, EVL, CARMIL1, COL12A1, PTBP1, AIF1L, NEK1, ZXDC,
SUGP1, PITPNA, ODF2, LSM14B, SAPCD2, STRN, RUBCN, NATD1, STX2, NLE1, HGS, TULP4, PHLPP1, GIT1, SLC2A4, CASZ1, TMEM79, GFOD1, ARFGEF3, NFAT5, YJU2B, TSC2, YWHAG, HSF1, TBC1D20,
GNAO1, SGSM2, XYLT1, ST3GAL1, WDR5, TAF1D, CYTH1, PLEKHM3, EPHB4, IRGQ, ZMYND19, SEPTIN9, NXPH3, UHRF2, FGFRL1, LARP4B, USP7, CCNI, EVI5L, TRA2A, NIBAN1, ABTB3, IFT54, ZBTB40, ANAPC1,
MYO19, PABPC4, DYNLL1, PPP2R3A, MLEC, RAB40B, ZSWIM6, NOVA2, SH3BP2, ARHGEF3, RBM15, MFSD2A, AGAP1, EFNB2, RAB2B, C1orf198, ALAD, TAOK3, FAM13B, XPO5, LRRFIP1, THEMIS2, UBTD2, RNF38, ABL1,
ARAP3, ZNF189, ZIM3, MAST2, PFKP, CCT6A, FBN2, TNS1, NCAPD3, REEP6, CHTF18, CDKN2D, RABL6, HIPK1, ASH1L, TNPO2, TUBB2A, GGT5, RCBTB1, CACNG4, DCUN1D2, AMOT, RBBP5, B3GALT1, RAVER2,
PLP2, DNAJC5, APLN, CAPN2, DACT3, BAZ2A, CBX2, USP11, RNF31, PLEKHG1, KLHL21, TENT5C, TIPE1, NBPF1, SP9, PDZD2, MAP1LC3B, GNAQ, SIN3A, CTDSP2, CHST1, PLD2, HSPA8, WBP11, LTB4R,
TTC7B, FAM222A, MKNK2, MAN2A2, TUB, RNF157, WASF3, TP53BP2, NUDC, LRATD2, GFPT2, SIGIRR, CNOT12, ARHGAP39, RASA3, MERTK, PRXL2B, BMP8A, GRB2, COQ8A, SYBU, MAP2K5, CHAC1, ADARB1, CD81

Study: GSE142210
